# PH-797804_SW 1088

Organism: Homo sapiens
Source: Harmonizome dataset Tahoe Therapeutics Tahoe 100M Perturbation Atlas
Set type: drug perturbation
Association: gene-drug perturbation associations by differential expression of gene following drug perturbation
Measurement: gene expression by RNA-seq

PH-797804 perturbation in SW 1088 cell line (Tahoe Therapeutics)

Increased expression (100):
MT2A, VIM, TMSB10, CXCL8, B2M, CALR, TGFBI, ENO1, SERPINE2, IGFBP3, TIMP3, IL6, TPT1, NDRG1, RPL37A, HSP90B1, HLA-B, RPS8, AGAP1, LDHA, RPS12, KYNU, RPS3, HSP90AB1, ZC3HAV1,
SERPINE1, RPS6, ASPH, HSP90AA1, PSD3, PTK2, FTL, PTMA, EXT1, MYH9, ZSWIM6, RPLP1, TRIO, LOC102724023, PDIA6, CD44, LRRFIP1, ATP2B1, AKAP12, SLC25A37, SOD2, FNDC3A, RPS19, FNDC3B, RPL35A,
RPL23, NFAT5, ATXN1, RACK1, TNFAIP3, ADM, EXOC4, ITGA2, LMNA, VEGFC, RPLP2, DSCAM, SPARC, FMNL2, RPS27, VDAC1, MSN, WSB1, PHF14, LMO7, PLOD2, RAD51B, BTBD9, TOMM7, HNRNPH1,
DCBLD2, MAP4K4, S100A6, NAP1L1, HIVEP3, RPL26, MAP3K20, RNF213, RPL9, GOLGB1, SAMD4A, MAGT1, RPS25, ITGAV, ENO2, ALCAM, RPS27A, HNRNPC, ESYT2, COG6, RPL19, HDAC9, MACF1, UBR5, CALD1

Decreased expression (100):
HSPA5 ELL2 GAPDH COL6A3 HOOK2 HYCC1 COL1A2 ERO1A COL1A1 ERRFI1 SEMA5A ATP13A3 LOX TM4SF1 P4HA2 DKK3 SLC16A1 PDPK1 SCD TXNIP FUS FTH1 HDLBP NAMPT COL6A2
MAP1LC3B GORASP2 ANXA2 LMAN1 HIF1A KCTD9 SRP54 CYP1B1 CAV1 ARF1 FAM13A MYSM1 CDH11 FUBP1 TRPC4AP UBE2H EMP1 SSBP2 OSBPL9 NT5C2 PIK3C2A LOC112694756 COL4A2 CTSB ANKRD33B
THY1 KMT2E SAR1A NOP58 SCFD2 CANX ARHGEF28 SLC5A3 ELF2 KANSL1 CAMTA1 CALCOCO2 UBC COPB1 PAG1 LAMA4 DPYD MATR3 TBC1D23 SSR1 ATP11B DYM ZNF644 MARCHF6 SP140L
NIPBL PRRC1 FAM162A LMAN2 GMPS FGGY TPST1 LONP2 BIRC2 CAPZA1 CDK7 VCL ACVR1 XAF1 KLHDC10 MMP14 SMG7 UBB IST1 LIFR MACO1 RHEB SLC6A6 WTAP UHRF2
